IMATINIB
Homo sapiens, PTMsigDB

Category: sites that change under a treatment, curated by PhosphoSitePlus

Proteins with sites that go down (11):
- STAT5A (signal transducer and activator of transcription 5A): Y694 down; PMID 16464493, 12879454, 16497976, 15604220, 25485910, 20736484
- SHC1 (SHC adaptor protein 1): Y427 down; PMID 16497976, 20736484, 23716303
- RPS6KB1 (ribosomal protein S6 kinase B1): T412 down; PMID 15007386, 25485910
- PDGFRA (platelet derived growth factor receptor alpha): Y762 down; Y849 down; Y768 down; PMID 16497976, 20736484, 22322096
- GSK3A (glycogen synthase kinase 3 alpha): S21 down; T19 down; PMID 20736484, 22322096
- INPPL1 (inositol polyphosphate phosphatase like 1): Y1135 down; Y986 down; PMID 16858728, 16497976, 20736484
- KIT (KIT proto-oncogene, receptor tyrosine kinase): Y703 down; Y721 down; PMID 15007386, 16740725, 23716303
- BCR (BCR activator of RhoGEF and GTPase): Y177 down; PMID 16464493, 16497976
- RPS6 (ribosomal protein S6): S244 down; S247 down; T241 down; PMID 20736484, 22322096
- ABL1 (ABL proto-oncogene 1, non-receptor tyrosine kinase): Y393 down; Y226 down; PMID 16497976, 16464493, 25485910, 26147002
- AKT1S1 (AKT1 substrate 1): T246 down; PMID 20736484, 22322096
